Organism: Homo sapiens
Source: Enrichr library Drug Perturbations from GEO
Set type: genes differentially expressed after treatment with a drug or compound
Resource: http://www.ncbi.nlm.nih.gov/geo/

Up-regulated or higher (392):
LMCD1 TIMM9 FAM86B1 JAG1 PLD6 ZSCAN21 COXFA4L3 CCDC137 IL32 RIGI ZNF227 TAF1D POMZP3 PTX3 NXT1 PSMC3IP ENKD1 XRCC2 DDX21 RASSF1 U2AF1L4 HRH1 OAS3 SLC25A25 ERFE
THAP9-AS1 SINHCAF IQCB1 ZBTB48 DHX33 RYBP UPP1 SERPINB2 USP36 IRAK2 NUAK2 MTFR2 ZIC2 HRK CCND1 FAM110A ZPR1 RELB RPF2 TMEM138 RAB39B ZNF296 GDF15 PKD1P1 KRTAP2-3
NFKBIE DUSP12 TRMT6 LIAS ZNFX1 CCT6A3P IL7R EPB41L4A-AS1 PHGDH TMEM268 IL1A TRAF1 JUN NEURL3 DUSP14 RPA2 IFRD1 ZNF136 SERTAD1 DTL BDKRB1 ATF3 SRFBP1 TNFRSF10A PALM2AKAP2
KLRC1 RWDD2B YRDC DHX58 THSD1P1 RSL1D1 IFIT3 CDC6 ISG15 NSRP1 MED10 OASL BEX2 SNHG17 SDE2 TICAM1 CKAP2L TNFRSF12A MX2 ZBED3 CCN2 VPS37B CCNT1 ZNF473 ZNF256
NOP56 DNAJB2 IRF1 LRRC8E IL11 THAP10 APBA3 PDRG1 FAM53C MND1 FOSL1 ZFR KLHL21 CXCL2 TNFRSF9 RIPK2 CSRNP1 NGF RND3 LOC102606465 UBD LRRC37B LETMD1 CSF2 ZNF182
REL NPIPB5 MRM3 NEMP1 PARP12 TRIT1 IFI44L SPRTN ZWILCH LIF HES4 CENPM CCNB1IP1 MATN1-AS1 PTPRR F3 HSPBAP1 LIN7B ATAD2 IFRD2 BATF2 POLR1G TRIM58 MRTO4 GADD45A
PINX1 TXNIP RAB9A KLF10 ADORA2B ZNF689 TOGARAM1 KLF6 CCDC86 RPL22L1 PCK2 NAT9 JUNB LOC153546 GAS5 ENO2 NFKB2 TRIB3 NAXD CEBPG EDN1 FAM216A PPP1R15A SAT1 INHBA
PHLDA1 CDT1 UBAP2 ORC6 TNFAIP3 POLR3C USP18 FIP1L1 IL1B TXNL4B NUP42 IER3 DDX60L SNAI2 GOT1 SLC16A1-AS1 PISD OAS2 LINC00944 GINS3 MRPL46 SLC35F2 SNHG8 ZNF649 WHAMM
GPX1 LOC374443 ZNF280C NFKBIB RAB24 LINC00973 EGR1 CDKN2AIP TAF1A FAM24B RNF114 EXO1 CXCL3 CYB5R2 PILRB GADD45B POC5 SKA1 DDIAS E2F8 DSN1 RCL1 SNHG12 LOC729162 LINC00525
GEM SNAPC1 ZNF571 RBBP5 ARIH2OS WDR74 DPF2 IER2 EPHA2 KTI12 MCM10 TEX30 NSUN5 ZNF436 ZNF697 SPHK1 PNPT1 SNHG15 TPRA1 KLF5 MTF2 ZFAND2A STC2 RSAD2 LRRC2
SPINK1 SARNP EAF1 ABCA11P ZNF394 TUFT1 GPATCH4 DBNDD2 BIRC3 ZNF670 UAP1L1 BRD2 SNHG11 CXCL8 TRAPPC6B ANKRD1 PPIF IL6 NFIL3 TRIM21 ZP3 IFIH1 DDX55 POLR3F C1QTNF1-AS1
OAS1 FARSA DUSP6 RFWD3 NOC3L RPL37 MAK16 BYSL LINC00623 IL12A KCTD13 TENT5B ISG20 WASH3P WASH7P FHL3 AUNIP FOSL2 CTH SERTAD2 PMAIP1 SLC43A3 IFI44 SNHG32 TIFA
SOD2 TIPIN NOP2 CRYBB2 OSER1 WASH2P ACD UCK2 TOE1 C5orf34 GPT2 SNHG1 BHLHE41 NFKBIA XAF1 CAMTA2 PGBD1 TUBE1 USP11 DIS3L BBS4 LOC100506718 HBEGF ABCA5 LTF
COA7 LOC401317 AIRIM WASHC4 PPCDC NRIP3 MOCOS CDC42EP1 LOC100506691 PKMYT1 RP9 CMPK2 FAM13B PDP1 SARS1 IRF7 RBM10 ZBTB21 AVPI1 ZNF232 KLF4 CDC25A VEGFA MIR663AHG ESF1
DDIT3 TMEM140 PIM3 ALKBH3 NSAP11 UTP23 SUPV3L1 CDCA5 SLC22A4 ZNF383 TRAIP THUMPD2 DLGAP1-AS2 AARS1 IRF9 CLDN1 GTPBP2 NUPR1 BRCA2 ZNF684 HAUS3 INHBE SLFN5 C19orf48P ZNF195
ICAM1 GARS1 TRIM26 LOC100288781 AEN PRELID3A SLC3A2 ZC3H8 ZNF23 TWNK POLR1C MAFF TRMT1 ZNF57 ALAS1 NFXL1 EXOC8

Down-regulated or lower (208):
ACADSB, ACTBP9, ACTR3C, ADAM10, ADD3, ADK, AGAP1, AKR1B10, AKR1C1, AKR1C2, AKR1C3, ALCAM, ALG14, ANG, ANKRD37, ANXA10, ANXA3, AQP11, ARB2A, ARL15, ARL6IP5, ARLN, AUH, BCHE, BCKDHB,
BMPR1A, BNIP2, BPGM, C2orf76, CAP2, CCDC102B, CCDC80, CCNG1, CD14, CD24, CDC50A, CDH13, CDH6, CEMIP2, CFTR, COL5A1, COLEC10, COLEC12, COX7B2, CPOX, DAB1, DAG1, DANCR, DDIT4, DDR1,
DERA, DHCR24, DIPK1A, DLGAP5, DMXL1, DNAJB6, DPYSL2, EDIL3, EEIG2, EID1, EIF2A, ELOVL6, EOGT, EXT1, FAM114A1, FAM20B, FAM228B, FAM230C, FAM8A1, FMO3, FMR1, FOXF2, FUT8, GASK1B, GBE1,
GET1, GMDS, GPC6, GPX8, H1-2, HEATR5A, HEG1, HMCN1, HMGCR, HMGCS1, HSD17B11, HSD17B6, HSPA1A, HSPA1B, HSPA8, IDI1, INSIG1, ITGA1, ITGAV, ITLN1, JAZF1, KBTBD7, KCNN2, KCTD3, KIAA0232,
KIF20A, KLHDC2, KLHL4, LACTB2, LAMB1, LINC01139, LOC100132891, LOC100287628, LOC100288985, LOC100506748, LOC100507448, LOC100509635, LOC102724927, LOC283357, LOC729970, LOXL1-AS1, LPCAT1, LRP11, LXN, MAGEH1, MEIS2, MIR210HG, MORF4, MROH2A, MSMO1,
MTPN, NADK2, NBEA, NIPSNAP2, NPEPPS, NR2F1, NRXN3, OLFML1, OMA1, OPN3, OXTR, PARD6B, PBX1, PDGFD, PEX39, PGRMC2, PITX2, PJA2, PKIB, PLAC8, PLSCR4, PPIP5K2, PPP3CA, PRSS23, PSMC6,
PTPRG, PTPRM, RAB26, RAB31, RAB4A, RBMS3, RCN2, RGS2, RNASE4, ROBO1, ROR1, RTN4IP1, S100A4, SAMTOR, SCD, SCFD2, SEC23A, SELENOP, SEMA5A, SETBP1, SLC12A2, SLC1A1, SLC39A10, SLC39A11, SLC5A3,
SLIT2, SMIM10, SMYD3, SNHG19, SNX10, SNX4, SPA17, SPHAR, SPTSSA, STC1, SUCLG2, SUGCT, SULF1, SUMF1, TBCE, TENM2, TGFBR3, TLCD4, TM4SF18, TMED7, TMEM117, TMEM170B, TSPAN13, TSPAN8, TTC7B,
TYRP1, UGT1A10, UMAD1, WWP1, ZBED10P, ZNF804A, ZNRF2, ZSCAN31

Set: carboplatin (36 h) 10339178 human GSE13525 sample 3032
Study: GSE13525
